# PH-797804_NCI-H23

Organism: Homo sapiens
Source: Harmonizome dataset Tahoe Therapeutics Tahoe 100M Perturbation Atlas
Set type: drug perturbation
Association: gene-drug perturbation associations by differential expression of gene following drug perturbation
Measurement: gene expression by RNA-seq

PH-797804 perturbation in NCI-H23 cell line (Tahoe Therapeutics)

Increased expression (100):
- AKAP12 (A-kinase anchoring protein 12)
- TXNRD1 (thioredoxin reductase 1)
- TFPI2 (tissue factor pathway inhibitor 2)
- HSP90AB1 (heat shock protein 90 alpha family class B member 1)
- VIM (vimentin)
- GRAMD1B (GRAM domain containing 1B)
- GAPDH (glyceraldehyde-3-phosphate dehydrogenase)
- KPNA4 (karyopherin subunit alpha 4)
- PABPC1 (poly(A) binding protein cytoplasmic 1)
- ERRFI1 (ERBB receptor feedback inhibitor 1)
- STAT1 (signal transducer and activator of transcription 1)
- PRKDC (protein kinase, DNA-activated, catalytic subunit)
- YBX3 (Y-box binding protein 3)
- NPM1 (nucleophosmin 1)
- CALM2 (calmodulin 2)
- TM4SF1 (transmembrane 4 L six family member 1)
- DDX5 (DEAD-box helicase 5)
- TRIO (trio Rho guanine nucleotide exchange factor)
- ELL2 (elongation factor for RNA polymerase II 2)
- PGK1 (phosphoglycerate kinase 1)
- PTMA (prothymosin alpha)
- RRM2 (ribonucleotide reductase regulatory subunit M2)
- HSP90AA1 (heat shock protein 90 alpha family class A member 1)
- TPI1 (triosephosphate isomerase 1)
- NFE2L2 (NFE2 like bZIP transcription factor 2)
- ACTG1 (actin gamma 1)
- ATP11A (ATPase phospholipid transporting 11A)
- SMURF2 (SMAD specific E3 ubiquitin protein ligase 2)
- KRT18 (keratin 18)
- SYNE2 (spectrin repeat containing nuclear envelope protein 2)
- YWHAZ (tyrosine 3-monooxygenase/tryptophan 5-monooxygenase activation protein zeta)
- EXT1 (exostosin glycosyltransferase 1)
- UBC (ubiquitin C)
- IGF1R (insulin like growth factor 1 receptor)
- HERC4 (HECT and RLD domain containing E3 ubiquitin protein ligase 4)
- NAP1L1 (nucleosome assembly protein 1 like 1)
- RTN4 (reticulon 4)
- MYL12B (myosin light chain 12B)
- PTGES3 (prostaglandin E synthase 3)
- HNRNPA2B1 (heterogeneous nuclear ribonucleoprotein A2/B1)
- TPM3 (tropomyosin 3)
- SLC4A7 (solute carrier family 4 member 7)
- RPLP1 (ribosomal protein lateral stalk subunit P1)
- RPL12 (ribosomal protein L12)
- MYH9 (myosin heavy chain 9)
- ACTR2 (actin related protein 2)
- MARCHF4 (membrane associated ring-CH-type finger 4)
- HSPA8 (heat shock protein family A (Hsp70) member 8)
- RPS4X (ribosomal protein S4 X-linked)
- KTN1 (kinectin 1)
- RPLP0 (ribosomal protein lateral stalk subunit P0)
- IPO7 (importin 7)
- KLF6 (KLF transcription factor 6)
- HSPD1 (heat shock protein family D (Hsp60) member 1)
- ENO1 (enolase 1)
- SEMA3C (semaphorin 3C)
- EIF4G2 (eukaryotic translation initiation factor 4 gamma 2)
- HNRNPU (heterogeneous nuclear ribonucleoprotein U)
- TOP2A (DNA topoisomerase II alpha)
- ITGB1 (integrin subunit beta 1)
- CLTC (clathrin heavy chain)
- ITGA2 (integrin subunit alpha 2)
- SPAG9 (sperm associated antigen 9)
- STC1 (stanniocalcin 1)
- DYNC1H1 (dynein cytoplasmic 1 heavy chain 1)
- BZW1 (basic leucine zipper and W2 domains 1)
- DNAJA1 (DnaJ heat shock protein family (Hsp40) member A1)
- KLF7 (KLF transcription factor 7)
- EIF4A1 (eukaryotic translation initiation factor 4A1)
- CHD4 (chromodomain helicase DNA binding protein 4)
- CD164 (CD164 molecule)
- HNRNPH1 (heterogeneous nuclear ribonucleoprotein H1)
- ADAR (adenosine deaminase RNA specific)
- BIRC2 (baculoviral IAP repeat containing 2)
- SMC4 (structural maintenance of chromosomes 4)
- SRGAP1 (SLIT-ROBO Rho GTPase activating protein 1)
- DCBLD2 (discoidin, CUB and LCCL domain containing 2)
- MKI67 (marker of proliferation Ki-67)
- ATP1B3 (ATPase Na+/K+ transporting subunit beta 3)
- UBR4 (ubiquitin protein ligase E3 component n-recognin 4)
- DDAH1 (dimethylarginine dimethylaminohydrolase 1)
- MIB1 (MIB E3 ubiquitin protein ligase 1)
- OSMR (oncostatin M receptor)
- AHNAK (AHNAK nucleoprotein)
- TMSB10 (thymosin beta 10)
- TMEM41B (transmembrane protein 41B)
- TIPARP (TCDD inducible poly(ADP-ribose) polymerase)
- NCAPD2 (non-SMC condensin I complex subunit D2)
- CAVIN1 (caveolae associated protein 1)
- PHIP (PHIP subunit of CUL4-Ring ligase complex)
- RPL23 (ribosomal protein L23)
- RPS3 (ribosomal protein S3)
- RPS8 (ribosomal protein S8)
- SET (SET nuclear proto-oncogene)
- ARL6IP1 (ARL6 interacting reticulophagy regulator 1)
- CSE1L (chromosome segregation 1 like)
- B2M (beta-2-microglobulin)
- RPS27A (ribosomal protein S27a)
- LDHA (lactate dehydrogenase A)
- PTPN11 (protein tyrosine phosphatase non-receptor type 11)

Decreased expression (100):
ITPR2, AFF3, TANC2, ZCCHC7, ERO1A, SHANK2, KCNMA1, EGR1, MTHFD1L, PRH1, AEBP2, IMMP2L, LRPPRC, TAS2R14, RYR3, ATXN1, WDR43, SCD, EGFR, CCNL1, GPATCH2L, P4HB, RSF1, USP34, RYK,
FNDC3B, ZBTB20, RICTOR, RAD51B, ASH1L, INTS6, MBD5, HSP90B1, KMT2E, RBM39, N4BP2L2, FMN1, HSPA5, RBPJ, BIRC6, RBM25, TRMT11, PRELID2, SBF2, MCTP1, TAPBP, ZNF292, MKLN1, IGF2, ATRX,
HMGA2, SUPT3H, PTK2, NTSR1, COPA, KIRREL1, ZNF207, ZNF407, SEM1, PFN1, UBE2E2, SHC1, PDIA3, PPHLN1, AGO3, FNIP1, EPAS1, PHF21A, PRPF3, NEK10, MEF2D, TNRC6B, TFG, ZMYM4, ARB2A,
CACNA1A, HDAC8, ITSN1, MTERF1, WNT2B, NOTCH2, NDRG1, MDGA2, KDM5A, UBE2H, SND1, FOXJ3, BABAM2, AKAP9, MACF1, AGRN, FAM193A, KAZN, CACNA2D1, POTEF, STYK1, SHB, SLC25A51, SENP6, DIAPH2
